TNP1
Homo sapiens, Harmonizome dataset LINCS L1000 CMAP CRISPR Knockout Consensus Signatures

transition protein 1 (during histone to protamine replacement). Transition protein-1 is a spermatid-specific product of the haploid genome which replaces histone and is itself replaced in the mature sperm by the protamines (see PRM1, MIM 182880; PRM2, MIM 182890) (Luerssen et al., 1990 [PubMed 2249851]).[supplied by OMIM, Mar 2008] (NCBI Entrez Gene Database, 7141)

Link: https://ncbi.nlm.nih.gov/gene/7141
Set type: gene perturbation
Association: gene-gene associations by differential expression of gene A following perturbation of gene B
Measurement: gene expression by L1000 assay

Increased expression (250):
DSP NVL SNAI2 USP7 C3 TM9SF3 GADD45A TIMM22 PHLDA2 NT5E CCL20 SERPINA5 TGFBI CLTB LRRC15 DKK1 AMDHD2 HSPH1 SUPV3L1 RGS10 GPRC5A STC1 TGFB1 AHSG THBS1
IL7R THBS2 GZMK CXCL10 MBD1 MMP11 AMIGO2 IER5 SFRP4 APOA2 GSTO1 LGALS13 SLC5A6 JMJD6 SNHG32 ITIH2 CCL5 TNFRSF12A DNAJA1 RGS4 SLC38A1 PTGES SLC38A2 LGALS3BP SLC20A1
CFB MARCKS EVI2A RIPK4 HLA-DQA1 TSPAN8 IGFBP1 HSPA6 CEL MBL2 SCGB2A1 ADAMDEC1 NSA2 PRSS23 CEBPB SMAD7 TMEM158 COL10A1 CEMIP HACD1 LAPTM4B LGALS2 H1-2 IL18 SST
GZMA ELP3 ENC1 HSPA1A LGALS4 TFRC KLRK1 CD8A CLEC2B CTSB MRPL18 CXCL9 HSF1 HTRA1 HDAC9 VEGFC C21orf91 CD3D RPS5 GATA6 PERP HSP90AA1 IKBKE SLC35F2 FOXA2
POLG2 PLXNC1 ID2 SAT1 CCN2 SERINC5 ZBTB35 EPCAM OLFML2A TM4SF1 ENPP1 PSMB1 OXSR1 CHORDC1 SLC2A1 PSMA7 FSTL3 FDX1 CCR7 SOX9 REEP5 SLAMF7 ZDHHC7 OASL CCR5
APOH FTH1 HSD17B2 GNAS DDX21 RPS27L MICAL2 TOX3 ASGR2 PIGR SCAF8 TBCA CHD1 EPS8 PIEZO2 CLDN4 CYP27B1 PLAUR ITGB1 ITPR3 LCP1 AMBP SNX11 ZNF91 APOC1
SLC39A4 EMP1 CLIC5 POLR2I MARCKSL1 ATP5F1C KCTD5 PCBP4 ORM1 FAM162A TCP1 ADM TNFRSF10B NHS VTN PUF60 NUAK1 CHMP6 MAN2A1 C4BPB LOX CD2 CLDN3 MARCHF5 CXCL11
COL6A3 CSTB CST7 PPP2CB ERBIN AHSA1 CALD1 HOMER2 IL11 MAP1LC3B SCN3A CYC1 RUNX1 HSPE1 SLC39A14 CX3CR1 RGS1 SERINC1 MS4A12 PLEC PSMA6 SOD1 RTP4 COMP INHBA
HNMT PRG2 RPL26L1 HOXB7 BTG3 CYB5R1 TMEM14B BIK BTF3 IFIT3 L1CAM CNIH4 GADD45B SCD5 ID3 MPHOSPH10 FOXD1 MYRF PIK3CA MAD1L1 TENT5A ICOS NT5C3A HK2 PPID
ARHGEF2 LHFPL2 LEPROTL1 ALDOA CXADR ETS2 MGAT4B APOC2 ACSL5 VEGFA QPRT PIEZO1 CCNE1 TIMM8B IKZF5 C11orf24 DCBLD2 LUM P4HA1 FOXF2 LBH FRS2 COCH YME1L1 ITGBL1

Decreased expression (250):
IMPA2, HOPX, DNMT3A, TMSB15A, PBX1, CXCL6, SNCA, CHRDL1, AQP1, ZNF423, GATM, ADGRL2, SLC6A8, GULP1, CEP15, CSRP3, CDH3, NEBL, FHL1, OLFM1, GSTA4, PGD, RPS6KA2, MGP, CADPS2,
CLDN10, PRUNE2, NFIB, CD93, CPA3, STON1, SLC1A1, RGCC, NES, SERPINB9, FLRT3, KCNJ16, SORL1, GAS1, TMT1A, SCNN1A, PTPRD, NBEA, NQO2, SLC24A3, NDN, ARMCX2, ALDH1A1, PELI2, SYNM,
ENPP4, QKI, CACNA2D2, SFTPA2, UCHL1, NCOA1, AMACR, NACC2, VPS72, NOVA1, SERPINB6, TCIM, TNS1, PRDX2, PCSK5, TYRP1, MT1M, CXCL5, TMEM100, TUBA1A, PLTP, TCN1, NTS, LAMP3, CAV2,
BPGM, NETO2, COL4A3, MARCHF8, MYO5C, GSTA1, RHOB, ATP1A2, NTRK2, ADIRF, GOLM1, PLCB1, MT1X, ARHGAP6, ARHGAP29, SFTPB, MT1E, TMEM47, GPM6B, AKR1C3, ERG, CNOT4, SALL2, PTPN13, P3H2,
KIF20A, LPCAT1, ARMCX1, GUCY1A1, PRKACB, SNX10, FTO, MID1, CCL18, GSTT1, PDZK1IP1, LTA4H, CSAD, H1-0, ALDH3A1, SIRT3, PTHLH, ID4, TTC39A, EPB41L3, KCND3, ACKR3, S100A12, NUDT11, PDZD2,
NANOG, FMO2, LMO3, NPTX2, SORBS1, SRGN, MAOA, G6PD, COX7A1, NLGN4X, SERPINB4, CHI3L1, ANOS1, LDB2, LRP2, RAPGEF5, WDR7, MYCN, MYRIP, SPARCL1, TMCC1, ALDH1A2, TLE4, ACVR1B, FGFR3,
RBBP8, HTATIP2, SSBP2, UNC13B, ANXA3, WIPI1, SAXO6, KCNJ2, CHRM3, CEACAM6, PLSCR4, SPRR3, GPC4, BCL6, ACADM, CAV1, NLGN1, SLC4A4, GSPT2, TSPYL5, RNASE1, FAM13A, VWF, FXYD6, MMRN1,
WWOX, TAL1, EGFL6, AKR1B10, CX3CL1, PTN, G0S2, MEOX2, CXCL1, FAM107A, IL33R, WDFY3, FAR2, AHNAK2, ACAT2, RAD51AP1, CD40, FANCL, PROM1, HMG20B, IL17RB, KAZN, CUX1, THBS4, MT1H,
RGS5, CYP26B1, HSDL2, ZKSCAN7, ZNF318, CEACAM5, EHD3, TNFAIP6, CALB1, TSPAN5, NRCAM, RBPMS, DSG3, KANK2, PIK3C2B, FGFR1, APLP2, VCAN, RAB13, ERLIN2, KRT19, KCNJ15, C1orf115, TUBB2B, AKR7A2,
FUT1, CDH5, SERPINI1, MSMO1, SOBP, WDTC1, CYB5R2, ALDH3A2, HMGCS1, FKBP1B, HEATR1, TWIST1, XYLT1, NEFH, HCLS1, SCGB1A1, ARID4A, WWC3, TSPAN12, TFPI, EPHX3, MT1HL1, SPINT2, ALOX5, SPOCK1
